Organism: Homo sapiens
Source: Harmonizome dataset LINCS L1000 CMAP CRISPR Knockout Consensus Signatures
Set type: gene perturbation
Association: gene-gene associations by differential expression of gene A following perturbation of gene B
Measurement: gene expression by L1000 assay

Increased expression (249):
HSPA1A, ASS1, KRT19, CXCL8, PRAME, PEG10, ASNS, DDIT3, LTF, ATF3, XIC, HSPA6, HMOX1, CHAC1, ODC1, CXCL13, TAC1, CRIP1, DSP, GPM6B, EGR1, CEBPG, SNAI2, HTATIP2, C21orf91,
EPCAM, S100A8, FAM117A, CCL20, MARCHF6, CA2, MNAT1, BTG1, STC2, AREG, ISG20, HSPA2, HILPDA, MAP7, IER5, SAT1, SLC2A6, VEGFA, IPO13, DNAJB9, INHBA, RTN2, CDH1, CSTA, CDKN1A,
STEAP1, NVL, AKAP9, FKBP11, GOLT1B, CREM, GADD45A, SGCB, PTP4A1, FMOD, CRABP1, S100P, LUM, EGFL6, SCGB2A1, CXCL5, JMJD6, COL11A1, OPN3, ANKRD12, STK10, RND3, KLHL24, KRT8, CST6,
KIN, CD9, KLF6, C3orf52, SCGB1D2, ETS1, MAPK1, RELB, H1-2, KRT18, ITCH, ACP1, COL9A3, SSX1, ATP6V1C1, OSER1, TSC22D1, HPGD, LPAR1, EGR3, CCNE1, CA12, GULP1, BIRC3, SIX2,
SHC1, G6PD, CX3CR1, ZNF165, MAGEA1, HOXC10, APOBEC3B, MAGEA3, PRPF18, BTG3, IL6, UVRAG, GALNT3, NR4A3, SERTAD2, BAG2, MED21, CLGN, IDS, SLC38A1, SULF1, DUSP2, NFIL3, KDM6A, SUGCT,
EFHD1, TANK, DHRS2, RIT1, LHPP, CADM1, H2BC12, RNF125, TNNT1, GNA13, MKLN1, DNALI1, SORT1, AKR1C2, AVPI1, PREPL, NGDN, ATP5F1C, PTBP3, GCH1, MOSPD1, YPEL5, SCG5, SH3BGR, CNTN1,
LRRC15, TFPI2, UCHL1, MAP1A, PERP, SERPINI1, VCAM1, TKTL1, UFD1, UGT8, MOB4, SLC2A1, KRT23, PFN2, STK26, SLC2A3, DNM1L, EREG, GOT1, MYO1B, STX4, TNFAIP3, ALAS2, GLRX, ZFP36,
PDCD10, OLFML2A, SLC26A3, AKR1C3, FOSL2, TBCC, G0S2, COX7A2L, MMP1, FRS2, SERPINB8, OGA, MBL2, TDP2, CD8A, TIPARP, SMYD3, NELFE, NCAM1, GBA1LP, PPP1R15A, PPBP, GTF2B, RORA, GHITM,
ITM2C, SLC38A2, AGAP1, MAGED2, FOXD1, PEX13, LGALS8, MAPKAPK5, PELO, INSL3, TSLIG2, COX17, MARS1, MTX2, DSTN, AFF4, PLIN2, SGCE, CLDND1, TFRC, ARPP19, IDI1, GABPA, KLF4, AKR1B1,
MRPL35, RAB9A, ITGAE, DSG2, WDR26, TMEM50B, BCL2A1, TMEM185B, USP15, HIRA, COMMD3, AGR2, MCL1, CCDC88A, CCNG2, REL, KPNA4, ATP6V1E1, EVI2A, VLDLR, MS4A12, CA8, CSRP2, PTGS2

Decreased expression (249):
C7, SPARC, SRC, PXDN, RPS4Y1, KDM5D, CD93, CRYBG1, CFI, LSM5, CASP10, IFRD2, DPYD, EIF1AY, C1QB, IFITM2, FBP1, WFS1, ZMYM2, DPYSL3, DCXR, CXCL14, TNFSF10, IFITM1, VWF,
NFIB, ZBTB20, MAFB, F2R, PRKCA, IFITM3, BST2, SCD, KIF20A, ELK3, MGP, WWTR1, RGS5, GALNT6, ABHD2, KANK1, ZMIZ1, DEFB1, EPAS1, SYBU, TMEM100, PALMD, EFEMP1, FILIP1L, MYH10,
ALDH1A3, ACSL1, CD163, IFI16, TRIM22, SLC6A14, CEACAM5, CCP110, ZNF185, ALCAM, PNMA2, KANK2, SHCBP1, PTPRE, HNRNPA3, PDZD8, TFPI, TACC1, LMO3, PIN1, GNAQ, MSLN, ARHGEF6, LAMA4, C1QA,
MSANTD2, HS3ST1, PSMB8, C1R, ASF1B, PTPN13, AK4, NR2F1, OSBPL3, ALDH1A1, C4BPA, NME4, ACVR1B, MACF1, CNDP2, WDFY3, RGL1, GSTT1, NID1, DRAM1, PLSCR4, SLC1A1, ARHGDIB, CRISP3, VPS13C,
MGLL, SFRP1, FGFR3, CPS1, MDFIC, ABCA1, ID4, ANOS1, PLPBP, GBP1, TNC, CSF2RB, KCNN4, CADPS2, RARRES1, ST6GAL1, KIF14, CEACAM6, KCTD12, HELLS, HEATR1, ATP6V0E2, HOPX, SHMT1, TCN1,
ZCCHC24, PRKDC, SLC24A3, PBX1, IFI44L, ETV5, LYZ, SPAG16, MANSC1, UBR7, ZBTB16, PXMP2, ACTB, DMD, PAK2, ZNF512B, DAPK1, HSD17B4, APOL2, ACSL5, POLE2, ARHGAP6, OAS1, FSTL1, SLCO1B3,
OLFM4, SORL1, MARCKSL1, PLK1, CHSY1, HSD11B1, PDZK1IP1, FZD6, SRM, ATP9A, AGPAT5, TESC, C6, CDC42EP4, OAS3, IFI44, RPS6KA2, LIG1, CDCA4, MTHFD1, PTK2, RPIA, COL5A2, MUC4, IGF1,
MTMR11, BGN, SYNE2, TBC1D4, IGFBP5, MT1H, SORBS3, CHPT1, C2CD5, CBR3, TRIM14, SUB1, DDX3Y, ICAM2, AOX1, PARP4, CSGALNACT1, SRPX, APOL1, PTCH1, ZC3H13, PURA, RAPGEF2, MCCC2, HLA-B,
PCMTD2, CYP1A2, RAB22A, NNMT, NPY, LMO2, PIGB, LAT2, ZNF106, SUCLG2, LYVE1, FKTN, PCTP, SNX1, ICMT, RPS6KA1, HNMT, LY96, AQP1, ISOC1, NAV2, SPARCL1, SLC39A8, LGALS13, NCOA2,
SLC37A4, EI24, CP, ISG15, ANXA10, PLTP, CFH, NCAPG2, OXCT1, RAB21, CTSH, TMEM63A, RTF1, CCR1, PITPNA, SERPINB3, SORBS1, TMCC1, LMNB2, PER3, CELF2, DCHS1, SEC63, DUOX2

Gene set: IRF3
interferon regulatory factor 3. This gene encodes a member of the interferon regulatory transcription factor (IRF) family. The encoded protein is found in an inactive cytoplasmic form that upon serine/threonine phosphorylation forms a complex with CREBBP. This complex translocates to the nucleus and activates the transcription of interferons alpha and beta, as well as other interferon-induced genes. Alternatively spliced transcript variants encoding multiple isoforms have been observed for this gene. [provided by RefSeq, Nov 2011] (NCBI Entrez Gene Database, 3661)
Link: https://ncbi.nlm.nih.gov/gene/3661
